Organism: Homo sapiens
Source: Harmonizome dataset LINCS L1000 CMAP Signatures of Differentially Expressed Genes for Small Molecules
Set type: small molecule perturbation
Association: gene-small molecule associations by differential expression of gene following small molecule perturbation
Measurement: gene expression by L1000 assay

Increased expression (73):
TMEM97 CST3 EIF2AK3 CST1 ACSL3 ADIPOR2 HSD17B7 ERG28 FLRT3 NPC2 NUPR1 PSAP FDPS BCL6 ACAT2 LSS SC5D RAP2A AKR1C2 INSIG1 AKR1C1 SPDEF SLC33A1 TM7SF2 IDI1
ODC1 RDH11 IMPA2 MAGED1 ATP2B1 S100A10 HMGCS1 SCD ATP1B1 CYP51A1 RPS4Y1 SREBF2 ALCAM DHCR24 LDLR FADS1 CETN2 NPC1 PROS1 ALDH1A1 GRN ACACA FDFT1 NSDHL SCML1
MSMO1 1060P11.3 GPNMB SLC16A7 FADS2 CASP7 LDOC1 DPP4 TSC22D3 HMGCR ACLY DHCR7 TPP1 LPIN1 FXYD2 FASN EBP TTC3 ALDOC BNIP3L TFPI SQLE CA12

Decreased expression (38):
AKAP12 ARHGDIB BZW2 CALR COL3A1 EIF5A F3 FABP5 FHL2 FRZB FXYD5 HOXB2 ID1 IGFBP7 ITGAE KRT7 LMNB1 LOXL2 MCM4 MFAP2 NR2F1 OPHN1 P2RX5 PDE2A PDE4B
PDGFRA PLAC8 PLAT PMP22 PRKAR2B PSPH PTGS1 SAMSN1 SRGN SRI SULF1 TNIK XIST

Gene list: BRD-K17743697_KB-R7943 mesylate_HCC515_24.0_h_10.0_um
